# griseofulvin

Organism: Homo sapiens
Source: DSigDB
Evidence: expression signature from Connectivity Map microarrays

Down in HL60 cells (2):
RAD50, TRMT1L

Down in MCF7 cells (1):
ANP32A
